# Mafg (DataSet_11_073)

Organism: Mus musculus
Source: KnockTF
Method: differential expression after knockdown or knockout of a transcription factor or cofactor; direction is not given

Most changed genes, in the source's order (500):
Xist, Prim2, Mafg, Gzma, 2200002J24Rik, Cldn13, Gpr101, Or51e1, C1qc, Cd160, 1700030N03Rik, Apoc2, Ankmy1, Tnfsf14, Hbb-b1, 1700012B07Rik, Or51a24, Mia2, Cd52, Ly86, F13a1, Ptger1, Ctss, 4930405A10Rik, Or4m1,
Cidea, Krtap8-1, S100g, Il18r1, Crisp3, Rgs18, Evi2a, Arl14, Gabrr2, Aadac, Dqx1, Fcgr1, Slc22a20, Defb34, Aldob, Eomes, Fga, Ms4a6b, Akr1d1, Resp18, Ptprc, Hoxb13, Msantd5f1, Robo3, Agtr2,
Btk, Aif1, Gp6, S100a8, Apoa4, Pla2g4e, Tyrobp, Adam26a, Tatdn2, Npsr1, Gpr45, Krtap12-1, Tsix, Igsf6, Or5p58, Gp9, Hoxc12, 0610005C13Rik, Trpm1, Cyp24a1, P2ry6, Or5p68, Bcl11a, Spp2, Rac2,
Gabrp, Clca1, Slc6a5, Ppp1r1c, 4933408J17Rik, Slc17a6, Serpina6, BC030500, Treml1, Calb1, Trem2, Or4f14d, Or2y6, Dcc, Ccr2, 1700069L16Rik, Adora3, Il2rb, Dct, Ttc29, 2310002L09Rik, 4930512B01Rik, Cd84, Myom3, Enthd1,
Bcan, Or1e32, Clca2, Mast1, Dner, Or5b95, Mpo, Cntn2, Gpr88, Sncg, Scd4, Pcdhb15, Ifnab, Asb9, Oc90, Speer2, Gpr65, Or14j3, Fbxw13, Rhd, 4930583K01Rik, Lypd3, Svop, Mrc1, Sult1e1,
Ttc9b, Bcl11b, Tbx15, 6430562O15Rik, Kcnj8, Plek2, C1qa, Or10v1, Or4a68, Lcp2, Myh3, Bank1, Hmx1, Or2at4, Lgals9, Tacr3, Scrt2, Mir9-2hg, Arhgap30, Slc10a4, Slc4a10, Scg2, Gsc, Dcx, Hsd17b2,
Defb10, Ostn, Gpr17, Syt4, Akr1c14, Gys2, Gp1ba, Cdh26, Ptf1a, Fstl5, 2010109A12Rik, Tnfaip8l2, Scn3b, Slc22a7, Trpm8, Ms4a6c, Ogn, Cpt1a, Rag1, Tlr7, Fbxl13, Gp5, Apoa1, Pcdhb14, Lrrtm1,
Mst1, Gad2, Myt1, Fxyd2, Or12d17, Casp1, Csf1r, Lhx8, Crlf1, Or1e29, Cdh16, Myo1f, F2rl2, Tex12, Slfn2, Atp1a3, Slc11a1, Nphs1, Fgf6, Tmem40, Tex14, Il1f10, Tnfrsf23, Alox12, Crisp4,
Mmd2, Nhlh2, Pou6f1, Myo1g, Slc6a1, Dppa4, Csf3r, Gimap3, Ina, Or4e1, Ccl3, Tuba8, Myt1l, Pou2f2, Oog1, Or2ad1, Akap6, Scn11a, Rxfp1, Kng1, Or52n3, Pik3cg, Pcdhb3, Scrt1, Kirrel2,
Pmfbp1, Stmn2, Cryba2, Serpinb10, Iqsec3, Islr2, Stmn4, Cplx4, Kcnd2, Or6c215, Atp2b2, Fyb1, Tlx3, C8a, Plek, Pcdhb20, 1810034E14Rik, Adamtsl3, Plg, Npy, Stmn3, Sln, Synpr, Cntn6, Kcnu1,
Lrrc4c, Pcdhb21, C330024D21Rik, Cxcr3, Cyp4v3, Kel, Cx3cr1, Mmp9, Defb5, Nefl, Sla, Kcnip4, C4bp, Pcdhb2, Spmip6, Vav1, Nsun7, 3110099E03Rik, Ankrd2, Crtac1, Upk2, Rufy3, Myod1, Ptprt, Dnase2a,
Slc41a2, Lcn12, Mpl, Apob, 4930473O22Rik, Kcnh5, Ggt6, Nol3, F12, Cxcl10, Or51h1, Tbxas1, 4930483K19Rik, Cfb, Cd38, Rab9b, Scml4, Doc2b, Pcdha4, C1qtnf3, Sgcg, Ttr, Casq2, Mapk10, Or5b97,
Spata19, Sult1a1, Rab27b, Gria2, Apoa2, Slc32a1, Slc2a2, Tspan10, Unc93a, Dyrk4, Syt16, Krt35, Cyp3a11, Comp, Thrsp, Syt6, Clec7a, Sez6, Slc4a1, Or2ag1b, Or5k14, Gpr171, Hmgcs2, Or5p66, D430036J16Rik,
Snap25, Crygs, Mapt, Bmp15, A530016L24Rik, Trhde, Tnnc2, Scrg1, F2, Col19a1, Rasgef1c, Aqp5, Pcdhb6, Ugt1a6b, Rrm2b, Gfi1b, Rgs7, Serpina3a, Mup5, Onecut3, Slamf1, Sim2, Or10a2, Or8k28, Pdia2,
Unc13a, Pcdhb17, 2900079G21Rik, Lrrc7, Pcdh10, Kcng4, E330013P04Rik, A330033J07Rik, Ccl24, Sftpc, Ptpro, 1700001J03Rik, Elavl3, Aqp8, Pcdhb22, Nrn1, 6330409D20Rik, Slc5a7, Apobec1, Prelp, Mmp25, St18, Grem2, Nrxn1, Ccr9,
4930478P22Rik, Cldn22, Lzts1, Tubb3, Nhlh1, 4933421O10Rik, Klf1, Or5k17, Ctse, Col8a2, Pcdhb19, Fn3k, Epha1, Dppa3, Add2, Slco2b1, Ampd1, P2rx5, Icam4, Dlec1, Or5ae2, Or10j5, Tnfrsf17, C1ql3, Hba-a1,
Adcyap1, Ctsk, Ckm, Mpeg1, Or56b2, Irf7, Or11h6, Cubn, Akap14, Pdzk1ip1, Lair1, Epha3, Id4, Ms4a7, Mmp24, Cntn1, Nckap1l, Sardh, Or5l13, Esx1, Proz, Rnasel, 9330188P03Rik, Or11h4, Cdh12,
1700003E16Rik, Fcgr2b, Or4e5, Th, Serpinb2, Degs1l, B3gat2, Extl1, Rhcg, Syt1, Cyp2a4, Tspan11, Itga11, Kera, Nxph3, Sorcs1, Rph3al, Nek5, Hecw1, Cfh, Lgi3, Chrnb2, Spatc1, Rab3c, B3galt2,
Tmigd1, Chodl, Slc17a7, 4930519H02Rik, Diras1, Gng3, Col6a3, Helt, Pcdhb7, Rgs20, Serpini1, Dnajc6, Actl6b, Trim67, Lhx5, Dio2, Dbh, Trf, Traf3ip3, 1700101I11Rik, Crp, Kcnd1, Defb7, Slitrk3, BC016579,
Disp2, C2, Crym, Neb, Tgm6, Dusp8, Dcn, Slc18a3, Slc34a3, Lhx1, Treml6, Myoz2, Chrna1, Dhrs7c, Grap2, Gjb2, Adam2, Slpi, Anks1b, Il6ra, Ypel4, Lrrn3, Aldh1a1, Cfap263, Hemgn
